CPC008 PC3 6H-mls-0437446.0001-10.0
Homo sapiens, Enrichr library LINCS L1000 Chem Pert

Set type: genes differentially expressed after treatment with a drug or compound
Resource: https://clue.io/

Up-regulated or higher (31):
- ADH5 (alcohol dehydrogenase 5 (class III), chi polypeptide)
- ANP32A (acidic nuclear phosphoprotein 32 family member A)
- APOE (apolipoprotein E)
- AQP1 (aquaporin 1 (Colton blood group))
- ARHGEF3 (Rho guanine nucleotide exchange factor 3)
- ARID5B (AT-rich interaction domain 5B)
- ATF1 (activating transcription factor 1)
- ATP1A1 (ATPase Na+/K+ transporting subunit alpha 1)
- ATXN10 (ataxin 10)
- BAIAP2 (BAR/IMD domain containing adaptor protein 2)
- BLK (BLK proto-oncogene, Src family tyrosine kinase)
- CERS4 (ceramide synthase 4)
- CHMP1B (charged multivesicular body protein 1B)
- CLDN7 (claudin 7)
- CNPY2 (canopy FGF signaling regulator 2)
- DPM2 (dolichyl-phosphate mannosyltransferase subunit 2, regulatory)
- EMC7 (ER membrane protein complex subunit 7)
- FMO2 (flavin containing dimethylaniline monoxygenase 2)
- FZD3 (frizzled class receptor 3)
- HLF (HLF transcription factor, PAR bZIP family member)
- HNRNPH3 (heterogeneous nuclear ribonucleoprotein H3)
- INPP1 (inositol polyphosphate-1-phosphatase)
- NOS3 (nitric oxide synthase 3)
- OR2B2 (olfactory receptor family 2 subfamily B member 2)
- PGRMC1 (progesterone receptor membrane component 1)
- PLXNA1 (plexin A1)
- PTK2B (protein tyrosine kinase 2 beta)
- RAP1GAP (RAP1 GTPase activating protein)
- SGF29 (SAGA complex associated factor 29)
- VAV3 (vav guanine nucleotide exchange factor 3)
- ZWINT (ZW10 interacting kinetochore protein)

Down-regulated or lower (20):
NPRL2, RBCK1, ZNF839, ZNF79, P2RY14, NPR2, ZNHIT3, IFRD1, ZNF783, NRIP3, HAVCR1, DTNA, CD4, ZNHIT6, ZNF787, ZNHIT2, MPP3, KIAA0319L, P2RY2, ZSCAN12
